Organism: Homo sapiens
Source: Enrichr library LINCS L1000 Chem Pert
Set type: genes differentially expressed after treatment with a drug or compound
Resource: https://clue.io/

Up-regulated or higher (87):
ABL1 ACAA2 ADCYAP1 ADH5 AHR AKR1B1 AKR1C2 ALOX5AP APOE ARHGAP28 ARHGEF3 ATF7IP ATP2B1 BATF BAX BCL6 BHLHE40 C5 C6orf47 CA12 CA14 CACNG5 CACYBP CASP6 CBLL1
CCDC144A CCDC92 CDC14A CDK2 CDKN2A CENPS CEP72 CFAP45 CHRDL1 CHRND CIZ1 CLCN7 CLCNKB CLPX CLTA COL4A3 CRISP1 CTDSP2 DCTD DENND2D DLGAP1 DNAJC6 DNAJC9 DNMT3L DPT
DSG2 EHD2 EP400 EPS15 EZH1 FAM131B GHR GNB1L GNB5 GPR12 HACL2 HEXA INO80B ITM2B KCNK5 MAU2 MLN MOG MSH6 MVB12B NAXD NOL3 NOTCH1 NPRL3 NR0B1
NR0B2 P2RY2 PLS1 PTGDR PTPRB STRAP SYNE2 TAX1BP1 TCF12 WSB1 YRDC ZBTB35

Down-regulated or lower (115):
ACOT13, PRR5, JMJD6, IPO7, FUBP1, SATB1, ADCY1, ARHGDIB, CALU, CETP, CLDN9, CD47, RECK, CDKL5, BTN3A1, AMH, CTAG2, LSR, FOLH1, DENR, ADGRB3, COMMD4, PTPRK, ATP5MJ, COL2A1,
STAT5B, HNRNPC, ACTB, DCAKD, CACNB1, BLK, DDOST, EGFR, EFCAB14, PSME2, EPHB1, FRAT2, OXCT1, DSP, ELF4, CDH18, ELK4, H2AC8, IKBKB, MYL9, NALF2, VPS72, EID1, DAXX, TARBP1,
COL4A6, PIP4K2B, CDC14A, ZNHIT2, GABRG2, FTSJ1, CES3, P4HA2, ARHGAP26, BTC, EPRS1, IL1B, CIAO3, ABHD2, ATP6V1D, FHL2, LINC01558, ZNF783, ADGRA2, REEP4, KYAT3, ESS2, CNGB3, ARAP3, CRYZ,
DEGS1, ADAMTS7, DUSP3, TGFBR2, ADAM23, SNHG20, GRK3, IL27RA, GTPBP4, TRAM2, ARL3, INPP1, ADM, ATG3, FERMT2, EED, CNOT4, COA1, STX4, ARHGEF40, HNRNPH2, AMD1, FGFR2, GP9, ACTR5,
RRP12, CCNC, GK, BABAM2, FXYD3, KIF14, CCR10, ZC2HC1C, CCND2, ASB1, FASTKD2, HAL, DBN1, EIF4G1, LAGE3

Gene list: CPC002 VCAP 24H-nortriptyline hydrochloride-10.0
